Organism: Homo sapiens
Source: Enrichr library LINCS L1000 Chem Pert
Set type: genes differentially expressed after treatment with a drug or compound
Resource: https://clue.io/

Up-regulated or higher (5):
ADRB3 CORO1A ITGBL1 TIMM9 AURKA

Down-regulated or lower (9):
- FAM149B1 (family with sequence similarity 149 member B1)
- ATF1 (activating transcription factor 1)
- NTRK2 (neurotrophic receptor tyrosine kinase 2)
- CDKN2D (cyclin dependent kinase inhibitor 2D)
- AMDHD2 (amidohydrolase domain containing 2)
- PPP1R7 (protein phosphatase 1 regulatory subunit 7)
- AKT1 (AKT serine/threonine kinase 1)
- HNRNPH3 (heterogeneous nuclear ribonucleoprotein H3)
- COL2A1 (collagen type II alpha 1 chain)

Gene list: CPC001 PC3 24H-tms-10.0
